Animal Acute-On-Chronic Alcoholic Ddc GSE119953 6
Mus musculus, Enrichr library RNAseq Automatic GEO Signatures Mouse

Study: GSE119953
Set type: genes differentially expressed between conditions of a GEO RNA-seq study

Up-regulated or higher (250):
Itm2c, Psap, Abcd2, Crip1, Rasa3, Cers6, Slc26a6, Gpr153, Cx3cr1, Abcc4, Abcb1a, Tmc6, Dtx3, Fgd1, Arhgap22, Mfge8, Ttc3, Ap1s1, Rab31, Hexa, Synj2, Ftl1, Tnfrsf19, Mthfd1l, Chmp4c,
Emp1, Spatc1, Slc5a1, Rragd, H2-T11-ps, Anxa9, Pcdh17, Atp5if1, Thbs2, Pdgfra, Ssbp4, Col4a1, Cyp2b10, Clstn1, Morc4, Csrp1, Mgst3, Matn2, Nrg4, Fmo2, Plcd3, Ano6, Ywhah, Tead1, Serpinb6a,
Svep1, Maged2, Cyp2a22, Efemp2, Vat1, Gstm4, Cables1, Mogat2, Pogk, Pld3, Lynx1, Dpysl3, Chpf, Col4a5, Cstb, Ndel1, C030005K15Rik, Cyp2a4, Fbn2, Gsta1, Cyp39a1, Golm1, Ccdc80, Tgfbr2, Nol3,
Nphp1, Ttc39a, Flot1, Adora1, Epcam, Igfbp7, Glis3, Jpt1, Uap1l1, Clmp, Itgb5, Ctsz, Setbp1, Mvp, Loxl2, Bicc1, Lmna, Dynlt1f, Plxdc2, Slc16a7, Rab3d, Slc48a1, Psat1, Gipc2, Lrtm2,
Cadm1, Ugt1a8, Rab34, Vnn1, Gstm1, Dmpk, Camk1, Selenop, Sytl5, Cpeb1, Adamtsl1, Gsta5, Pygb, Mapk3, Acot6, Vill, Gpat3, Capn6, Fbn1, Acnat2, Nme4, Nucb2, Wls, Pgap6, Clip2,
Sybu, Spp1, Tbc1d1, Tgm2, Emilin1, Gstm3, Fkbp11, Serpine1, Prcp, Ntf3, Adam11, Myo9b, LHFP, Naip2, Rnf150, Il1rn, Cyp2b13, Marchf9, Tceal9, Abhd2, Cygb, Ifi27l2b, Kif16b, Rhbdf1, Robo2,
Ptk7, Gstm2, Pak1, Cd93, Gpx2, Gdf10, Tmem86a, Cdkn2c, Psd4, Lgmn, Cyp2c29, Pdgfrb, Cd34, Adrb2, Lama2, Gyg1, Cyp2b9, Anxa4, Cyp1b1, Rps6ka4, Fhl2, Col6a3, Robo1, Gdf15, Gabra3,
Abcc12, Nid1, Fam110c, Gm29920, Ugt1a9, Alpl, Nt5c3b, Abcc5, Spred1, Ckb, Enc1, Plekhh1, Dnase2a, Nqo1, Vldlr, Aldh3b1, Col6a1, Lyve1, Cd9, Ccnd1, Ca13, Ctsb, Cd63, Src, Bcam,
Itga8, Hapln4, Capns1, Epb41l1, Mgat4a, Maff, Galnt10, Col4a2, Lbh, Ccr1, Fndc5, Atp9a, Frzb, Adamts9, Sestd1, Ptp4a3, Il10rb, Lgals1, Rhoc, Nipa1, Fkbp9, Prom1, Galnt7, St3gal5, Emp2,
Mmp7, Ppt1, Arhgef28, Spon1, Scube1, Slc6a9, Rcan3, Cyp2a5, Fam180a, Fkbp5, Cd36, Pkm, Olfml3, Cd151, Atp2b2, Mcam, Cyp4f18, Tagln2, Cbr1, Ntrk2, Arpc1b, Ctsd, Nenf, Lum, Scn7a

Down-regulated or lower (250):
Apol7a Spc24 Cyp7b1 Tars1 S1pr1 Tlcd2 Hectd2 Nags Susd4 Capn8 Hacl1 Dbt Exph5 Mta2 Mindy3 C6 Ihh Zscan26 Abcb10 Mreg Slc13a2 Sardh Fam25a Prpf6 Tm7sf2
Chic1 Gtf3c4 Gm4956 Srd5a1 Mtmr4 Ttc7b Ptprt Timm9 Mup-ps17 Psen2 Gm11340 Bdh2 Baat Pipox Ttc39c Fabp2 Abhd18 Adh6-ps1 BC029214 Il1rap Cntrl Cyp2c23 Ces3a Obox4-ps3 Cyp7a1
Galt Akap1 Pde9a Impg2 Aadat Cyp27a1 Egfem1 Gm43960 Coq8a Aldh9a1 Dapk1 0610030E20Rik Gm13880 Cadps2 Capn10 Inhca Ccdc162 Ggact Mmut Cd200r2 Mup7 Dnm1l Aadac Mapk15 Entpd8
Tmem63a Cfhr4 Cyp2u1 Aox3 Casd1 Impa1 Pitx3 Obox4-ps2 Nsmf Sult1b1 Hhip Nat8f1 Afm Elovl3 Matcap1 Pafah2 Aagab Acadsb Prodh2 Mup21 Bhmt2 Tspan33 Mup8 P2ry4 Cyp4f14
Ugt1a5 Pyurf Scp2 Ocel1 Hsd17b10 Pxmp4 Nars2 Gapdhrt Srgap3 Scap Gstm6 Ass1 Afmid Carmil1 Slc30a10 Slc10a5 Sec14l2 Igf1 Fastkd1 Myo6 Slc22a28 Arhgef37 Mpst Nat10 Selenbp2
Hsd3b3 Prpf4 Tmem25 Sdr42e1 H2-Q1 Serpine2 Dpy19l3 Ugt3a1 Htra4 Ddt Nudt7 Gulo Myo1b Gpr155 Tmie Tcaim Hsd3b2 Grk5 Hsd17b2 U2af1 Bco2 Fpgs Rpusd3 C8g Hao1
Rfxank Mup3 Kif13b Aspdh Camk1d Mbl2 Glyctk Hsd3b5 Nlrp5-ps Cmah Edrf1 Tln2 Cmtm6 Elp4 Mims2 Zfp141 Adgrf1 Capn3 Lrit1 Uck1 Ccdc25 Mccc2 Pltp Dlat Sema5b
4921513D11RIK Olig1 Ca1 Sult2a8 Ccl28 Dct Gm21064 Scrn3 Slc49a4 Slco1a1 Ola1 Isoc2a Selenoi Epm2aip1 Pmvk Ghr Anp32a Alas2 Mup14 Slc25a45 Ugt2b38 Proser2 Serpina3k Cyp4a12a Aasdh
Lama3 Mief1 Smarcd2 C8b Urad Col5a3 Neb Dmgdh Iah1 Aldh7a1 Ropn1l Ahctf1 Dexi Mtif2 Gstz1 Tedc2 Gstk1 Rgn Med8 Aatk Mup-ps6 Obp2a Ephx2 Zfand4 Caprin1
Ncam2 Fras1 Arhgef19 Mup12 Sirt7 Serpina3c Ces3b Fam219b Serpina1e Sucnr1 Tut7 Trmt9b Mup1 Atxn1 Dnmt3b Cyp4a12b Omd 2510002D24Rik Trhde Rdh11 Hcrtr2 Leo1 Zbtb5 Cps1 Ivd
